interleukin-4_human_PBMC_GSE59184_ligand:147
Homo sapiens, Enrichr library Ligand Perturbations from GEO

Study: GSE59184
Set type: genes differentially expressed after treatment with a ligand
Resource: http://www.ncbi.nlm.nih.gov/geo/

Up-regulated or higher (251):
CES1, IL1R1, RFTN1, HLA-DQB1, TUBA1B, KMO, TUBB, NRROS, RPLP0, RPLP1, RCC2, RPLP0P6, COX6C, ASAP1, PFN1, NME1-NME2, HLA-DMA, KCNK6, FAU, TMA7, IGSF6, EFHD2, TALDO1, ENO1, SNX8,
TIMP1, PTPRE, SELENOT, FCER2, TSPAN33, MFSD12, RPS2, FOSL2, EGR2, CEBPA, AVPI1, GPX3, HSP90B1, GAS6, HSPB1, CSNK2B, AP2A2, ANXA2, HLA-DQA1, PTMA, GNG10, NME1, NDUFA1, TUBA1C, ARHGAP10,
PDIA6, BZW2, LOC100133583, HLA-DMB, MS4A6A, PRAG1, AMPD2, HLA-DPA1, RPL21, PPT1, TUBA4A, HLA-DRB3, PABPC4, TREM2, MAF, CARD9, CYP1B1, CAP1, HLA-DRA, SRXN1, ATP5MC3, IPCEF1, SELENOK, GPX1, UGP2,
CCL22, SGPL1, CALM2, JAML, RYBP, CD1E, ARPC2, SH3BGRL3, SET, EMB, GPAT3, RPL39, ITGAX, RAB8A, EEF1G, MRPL24, CD274, ARL4C, RPL10A, G6PD, RPL32, CLEC4A, RPL36A, TXNDC17, RNF19B,
CDKN1A, QPCT, RPL27, ATXN1, LAMP1, TXN, ITGAM, RPS15, CTSC, ASGR2, RPSA, BLOC1S6, PTPN6, TGFBI, RPL34, CD1B, COX6B1, SPINT2, RGL1, SLA, CLEC7A, RRP1B, PDGFC, ARRDC4, BLVRA,
PIM3, C1orf54, ME1, HSD11B1, CD74, CTTNBP2, CD1C, CHCHD7, MNDA, LDHA, ETFA, CD52, UBC, GGCT, RPN2, NFXL1, C1QB, PPIA, MAT2A, PTAFR, LIPA, GNG5, NCF2, CLEC10A, SLC38A6,
CXCR2, ARPC5, COX8A, CLIC1, PARM1, ANXA2P2, NDUFS6, FBP1, GSN, HMGN1, EVL, LSP1, NIBAN2, RAB38, MAOA, PABPC1, ENPP2, FPR1, ATP1B1, GPX4, SLC27A3, GGTA1P, LGALS1, SYNGR2, SLAMF8,
MDH1, ANXA1, HACD2, TUBA1A, ATP5MC1, ACTG1, F13A1, FGL2, FABP5, VIM, SLC7A11, RPS18, MRPL3, C1QC, STARD7, TBXAS1, SDC2, YBX1, DBI, FLNA, HMGN2, EIF4A1, RPS29, FOXQ1, CHCHD10,
PFKP, CD209, C1QBP, LIMS1, BLVRB, MRC1, CDK2AP1, LCP1, RPL35, HSPA8, ECHS1, ALOX15, UQCRC1, HSP90AA1, CKLF, G0S2, TUBA3C, HMOX1, RPL4, GLIPR2, GPI, RNH1, TUBB3, IL27RA, NIBAN1,
EPS15, GSTP1, HSPH1, REEP5, PTGS1, METRNL, POTEKP, TUBB4B, ADO, HSP90AB1, IL1R2, FABP4, FKBP1A, TUBB6, WNT5A, MKKS, AP1B1, H3-3B, CTNNAL1, DNMT1, MREG, SLC3A2, ACP5, TMSB10, CFL1,
CISH

Down-regulated or lower (349):
CCL4, DCAF6, ADAMDEC1, OGFRL1, DUSP6, SH2B3, DCAF12, LILRB2, PEA15, DNASE2, CEBPD, WWP1, TMEM138, IRF9, NAP1L1, C3AR1, TM6SF1, MEGF9, IER3, LMO2, UBE2L6, FTH1, MARCKS, IFIT1, CCL2,
CTSL, IRF7, APLP2, CD302, RESF1, CLEC5A, LGMN, OLIG1, GBP1, SMA4, HSPA6, LYZ, SAMHD1, LDHB, PTPRC, IFIT3, SLC18B1, SELENOP, TIMP2, CXCR4, GOLGA8H, IFITM1, ARRDC2, WDR45B, IFITM2,
SOD2, TNFAIP3, PSTPIP2, AIF1, LOC100131993, MPEG1, GPR34, IRAK3, C1orf162, GCH1, CTSH, H2BC12, CD14, S100A12, IRF8, NCF1C, GPR84, LACC1, FAM161B, ARL8B, RASSF3, IL13RA1, GBE1, SERPINF1, TLR8,
SPP1, SLC7A7, WBP1L, ID2, PIK3AP1, PTP4A2, CCL8, PPBP, DENND5A, MB21D2, BLNK, CD99, TNFSF13B, OPHN1, CD4, TNNT1, GLUL, VMO1, EPSTI1, SCPEP1, KCTD12, PLBD1, MIR663AHG, ALOX5, CLEC4E,
CASP1, APOBEC3C, TNFAIP6, AGTRAP, PYCARD, IL1B, NFKBIZ, KYNU, MYCL, MAFB, LY86, GAS7, DMXL2, HERC5, CXCL8, TDP2, DYNLT1, IVNS1ABP, MYO1F, AKR1B1, NPL, CRLF3, NBPF15, AOAH, TLR2,
TNFSF10, GRN, ASRGL1, SORL1, IRF2BP2, IFNGR1, RASA4B, RTN1, OLR1, HERPUD1, BIN2, BASP1, TNFAIP8, CD37, MX2, TMEM176B, CTSA, CHST2, NFKBIA, NBPF9, GSAP, OAS1, GIMAP8, MPP1, PFKFB3,
TCIRG1, NACA4P, CXCL10, TNFRSF1B, GLRX, GPNMB, IFITM3, ADAM28, NBPF10, NOTCH2NLA, UCP2, CXCL3, XAF1, DYNLT3, FTH1P5, IRF2, MS4A14, PDP1, GIMAP7, LOC285628, SERINC1, APOBEC3A, MX1, MT2A, GAPT,
POLB, KIAA0894, SIGLEC1, SH3KBP1, CYFIP1, LYSMD2, TYROBP, GIMAP2, DMXL1, CTSS, PILRA, AP1S2, GPR183, ASAH1, VNN2, UBA3, PID1, RGS2, S100A9, MMP9, CTSK, HSD17B11, BORCS7, TMEM170B, ITM2B,
SGK1, TXNDC16, DUSP10, CFD, DDX60, MGLL, RCSD1, CX3CR1, CD101, NINJ1, ATP6V1F, LAP3, CD300LF, MRPL33, LRRC8D, SDCBP, ADA, NCF4, RSAD2, TLR7, NAGK, GPR65, CSF2RB, HK1, ARHGAP9,
SCO2, LOC284837, ADGRE1, GPN3, RHBDF2, SULF2, H2AZ1, ST3GAL1, LAPTM5, CD48, C3, PSME2, CD36, TIPARP, RASA4, CYB561A3, IFI44L, MS4A7, HPSE, CCL3, CARD16, FCN1, LYN, RILPL2, GTF2H3,
DAPK1, S100A8, PECAM1, FN1, LHFPL2, MCUB, ZNF665, ACSL1, ADA2, SLAMF7, CEBPB, ZFP36L2, ID2B, VSIG4, TYMP, RCBTB2, SAMSN1, CYBB, CXCL11, TMEM176A, CSF3R, SEC22B, PRDX1, MANBA, S100A4,
NCF1, LAT2, PLXNC1, LTA4H, ZFP36, HMGN3, IFI30, FCGR3B, THBS1, TNFSF13, FCGR2A, PLSCR1, SNX10, COXFA4L3, FCGR2B, GIMAP4, EVI2A, DTX3L, EPB41L3, TPT1, FCER1G, LOC100509635, BTG1, LOC100289333, RNASE6,
NPC2, OLFML2B, RNASE4, IER5, STAT1, RAP1B, C5AR1, EVI2B, ALDH1A1, CCL24, TPD52L2, ALOX5AP, ATP6V0C, STAT2, GIMAP6, HTRA1, RNASE1, SAT1, MYD88, CRYBG1, CAPG, CSTA, EIF3E, ITGB2-AS1, NBPF14,
PTGER4, PLA2G7, IFI6, CD163, FUCA1, RHOG, H1-0, RTN4, LXN, IFFO1, ISG15, IFIT2, HK2, EEF2, CTSD, FTL, HIF1A, CMPK2, IFI44, ALDH2, BTN3A2, PRR11, KCNJ2, TRIM22
